# Clarithromycin-476 mg/kg in Water-Rat-Liver-0.25d

Organism: Rattus norvegicus
Source: Enrichr library DrugMatrix
Set type: genes differentially expressed in rat or human cells and tissues after a compound
Resource: https://ntp.niehs.nih.gov/drugmatrix/

Up-regulated or higher (314):
Tm9sf2, Tcp1, Mcrip2, Abcb11, Gnpnat1, Mrpl41, Glod5, Tns1, Tmed10, Med1, Upb1, Gadd45a, Washc3, Cdk11bl1, Pitpnb, Ppa1, Grpel1, Acadl, Plpbp, Eif4a1, Gys2, Kdelr2, Sparc, Mrpl43, Akr1c14,
Ndufs2, Smad5, Rpl23, Acaa2, Mfsd2a, Psma2, Ammecr1l, Fabp7, Stt3b, Rps6, Nptxr, Ibsp, Ivns1abp, Hadh, Rps3a, Sf3b2, Lamtor2, Baz1b, Rps8, Ndufb11, Aldh6a1, Cyp3a18, Yipf5, Ppp1r3c, Rpl32,
Zc3h15-ps3, Cdc50a, Uqcrh, Hnrnpk, Cops9, Plcg1, Decr1, Dync1i2, Timm10, Ndufa3, Immt, Ephx2, Hp, Pold4, Pck1, Fcna, Enc1, Pfkfb1, Aldh3a2, Rps15, Spcs3, Rps20, Nme3, Rbp1, Mtss1,
Herpud1, Arf4, Furin, Urah, Ube2g2, Bkgd, C1qbp, Glul, Timm8a1, Pcbp1, Mrpl18, Itpa, Hprt1, Cisd1, Taldo1, Obp1f, Krcc1, Acrv1, Pgcka1, Urod, C5h1orf50, Tmem14c, Sds, Rpl39, Cyp7a1,
Dync1li2, Ppcs, Tmem50a, Slc40a1, Cert1, Tmed9, Eef1b2, Atp5mc3, Ftcd, Cyp2e1, Nlgn2, Plin3, Sephs2, Tmem38b, Tsku, Aadat, Hacl1, Mrps30, Banf1, Tollip, Zfp385b, Tgoln2, Retsat, Selenow, Acsl4,
Aadac, Serpina10, Cdv3l1, Ostf1, Bzw1, Cept1, Rab5if, Dennd5a, Nsun2, Popdc2, Tbca, Marchf6, Arhgap21, Sar1b, Oas1k, Retreg1, Adora3, Phb2, Rsl1d1, Acadm, Cstb, Eif3h, Nupr1, Polg2, Ndufb7,
Myadm, Mat2b, Prodh1, Aifm1, Tpt1, Kcnt1, Cfap20, C17h6orf62-ps1, Serp1, Apoa2, Cipc, Zfand6, Wfdc2, Tacr1, Pnpla2, Vdac3, Snrnp25, Mtarc2, Pigu, Dnaja2, Gsta2, Cd302, Ldhd, Slc25a30, Xylb,
Atg12, Mgat3, Cyp2c6, Sult1a1, C2, Ccdc22, Il6r, Serpina3c, Eif3g, Rnf128, Jagn1, Sult2a1, Pecr, Btf3, Cyp3a23-3a1, Pah, Mrps35, As3mt, Hnrnpm, Slc38a2, Hmga2, Ece1, Cyp1a2, Gspt1, Irak1,
Mrps7, Alcam, Amfr, Rbis, Rps19, Slc25a33, Son, Fbxo9, HIAT1, Usp33, Auh, Slc31a2, Pmpca, Adhfe1, Uqcrc2, C5l1, Irf2bpl, Fahd2a, Mmp2, Pxmp4, Mat1a, Degs1, F5, Fetub, Alas1,
Pfdn1, Lyplal1, Ran, Scn4a, Fam98a, Dpp4, Esd, Pum3, Sert1, LOC679725, Pop5, Nit1, Rps11, Uba2, Zfp354a, Cox7a2l, Mrpl28, Chmp5, Ufsp2, Klf9, Cdo1, Tfrc, Erlin1, Tomm22, Zfx,
Bnip3l, Hspa8, Cops4, Atp5mf, Cpn1, Fam91a1, Ccl6, Insig2, Eif5, Hadhb, Hspe1, Araf, Hmgn1, Ccl22, Rps17, Prelid1, F10, Serbp1, Igfbp2, Mrpl16, Cox7b, Trappc13, Rtcb, Fkbp11, Glyatl2,
Eif4e, Ubl3, Nrbp2, Gc, Apoa1, Eif2s1, Smim14, Rpl12, Psma6, Yars1, RGD1561181, Ankrd13c, Cyb5a, Fcgrt, Ptcd3, Sts, Uox, Cpt1a, Atp6v0b, Uso1, Vegfa, Ndufa5, Guk1, Apoe, Ahcy,
Jade1, Osbpl9, Clk4, Luc7l2, UGT1A6, Adamts1, Tmed7, Pfdn2, Apoo, Eif2s2, Apcs, Akap4, Icam1, Churc1

Down-regulated or lower (286):
Abat Abca8a Abcc6 Abhd14b Acads Acly Acp2 Acsl1 Acta2 Adh1c Adi1 Adipor2 Adra1b Adtrp Akr1a1 Akr1d1 Akr7a3 Alad Alas2 Alb Amacr Ang Apoa5 Apoc1 Arap1
Arf5 Arhgef19 Asgr2 Asic3 Atp5f1a Atp5f1d Atp5mc1 Atp5mc2 Atp5pb Atp5po Avpr1a Azgp1 Baat Bsg C10h5orf15 C13h1orf115 C1qb C1s C4bpa C4bpb C9 Ca3 Canx Carhsp1 Cavin3
Cbs Cd63 Cd74 Cdc42 Cdh1 Ces1c Cfi Cideb Cldn3 Clec4f Clpx Clu Comt Cox5a Cp Cpb2 Cpq Creg1 Crot Crym Csad Csrp1 Cth Ctsc Cxcl1
Cxcl12 Cycs Cyp2a2 Cyp2c11 Cyp2c22 Cyp2f4 Cyp4f6 Cyp51 Dcxr Depp1 Dhtkd1 Dio1 Dmgdh Dnajc3 Dnase1l3 Dnpep Dpyd Dpys Dstn Ebp Echdc2 Echs1 Eci3 Ei24 Enpp2
Ephx1 Erp29 Fabp1 Fads1 Fads2 Fah Fam162a Fasn Fbp1 Fgb Fkbp1a Fth1 Gamt Gbe1 Gckr Gclc Gclm Gdi2 Ghdc Gjb1 Gldc Gnmt Grhpr Gstm1 Gsta3 Gstt3
Haao Hal Hao2 Hibadh Hmgcs1 Hoga1 Hrg Hsd17b2 Hsd17b6 HSD3B Hsd3b7 Hspa5 Htra1 Id3 Il1rap Isca2 Itih3 Itih4 Kank1 Katnbl1 Kcna2 Khk Klkb1 Kmo Kynu
Lamp2 Lcat Ldha Ldhal1 Lipc LOC120101643 Lypla1 Maob Map2k5 Masp2 Mbl1 Mgat4b Mgst1 Mif Mpc1 Mpst Mrps16 Msmo1 Mst1 Mtarc1 Mvd Myh9 Ndufb10 Nfe2l2 Ninj1
Nit2 Nr1h3 Nr1h4 Nrep Nsdhl Nt5e Oaf Orm1 Osgin1 Otc P4hb Pccb Pdia3 Pdia4 Pdia5 Pemt Pgap6 Pgls Pgrmc1 Pgrmc2 Pigr Plg Pmvk Pnrc1 Pc
Ppdpf Ppp2r1b Prdx1 Prdx2 Prdx4 Proc Prph Psma1 Psmb10 Psmb3 Psmb9 Psmc1 Psme1 Psme2 Pyroxd2 Rab38 Rai14 Rcbtb2 Rcl1 Rdh11 RGD1309362 RGD1565157 Rida Rpl10a Rpl6
Rps10 Rpsa Rrp7a RT1-Da Scarb1 Sccpdh Scp2 Sdc2 Sdf2l1 Selenop Serpina3m Serpina3n Serpind1 Serping1 Shmt2 Sigmar1 Slc10a1 Slc16a1 Slc19a2 Slc22a18 Slc22a7 Slc25a10 Slc27a2 Slc2a2 Slc37a4
Slc38a3 Sod1 Spp2 Sqor Srd5a1 Srsf5 Ssna1 Stac3 Stard10 Stmp1 SULT1C1 Sumo3 Tcea3 Tm4sf4 Tmbim6 Tmem176a Tmem205 Tmem53 Tmem97 Tnfsf12 Tram1 Tsc22d1 Tspan12 Tst Ttn
Tuba1b Tubb4b Txn1 Ugdh Ugp2 Ugt2b15 Vkorc1 Vtn Zfp36l1 Znrf1
